Phenotypic Switch Sprouting Angiogenesis GSE115817 1
Homo sapiens, Enrichr library RNAseq Automatic GEO Signatures Human

Study: GSE115817
Set type: genes differentially expressed between conditions of a GEO RNA-seq study

Up-regulated or higher (250):
A2M, AC108938.5, ACAD11, ACE, ACSF2, ACSM3, ACSS1, ADAMTS10, ADCY4, ADGRA2, ADM, AFAP1L1, AFMID, AIG1, ALDOC, ANKRD30BL, ANXA6, APOL1, AQP1, ARL4C, ARLN, AS3MT, ASS1, B3GALT4, BABAM2,
BACE2, BCAS3, BMF, BST2, BTG1, C1QTNF1, C1R, CA11, CADM4, CASP1, CCDC74A, CCDC80, CCN2, CD34, CD40, CDC42EP5, CDH13, CERCAM, CERS4, CFH, CFI, CLSTN3, CLU, CMKLR1, COL1A2,
COL6A1, COL6A2, COLGALT1, CORO6, COX7A1, CPAMD8, CPQ, CPXM2, CRELD2, CRYL1, CTHRC1, CTSF, CXCL16, CYB561, CYB5A, CYSTM1, DCN, DEPP1, DOK5, DPCD, ECM1, EDN1, EEF1A2, EHD3, EMILIN1,
ENTPD1, ETHE1, EXOC4, FAM43A, FAM89A, FAXDC2, FBXO2, FER1L4, FEZ1, FHIT, FHL1, FKBP1B, FLT3LG, FLT4, FXYD6, GAA, GAS6, GBP2, GHDC, GIMAP4, GIPC3, GLT8D2, GMDS, GP1BB, GPR146,
GPR160, GPRC5B, GSN, HAPLN3, HDAC5, HLX, HSD11B1L, HSD17B14, HSPA5, HTRA1, HTRA3, IL32, IL3RA, ITM2B, JAK3, KANK3, KDELR3, LAP3, LGALS3, LIMCH1, LRMDA, LRP1, LXN, LYVE1, MAN1C1,
MAN2B1, MANF, MAP1LC3A, MARCHF2, MEGF6, MFAP2, MFGE8, MGMT, MGP, MMP11, MMP28, MOBP, MRC2, MTMR9LP, MYL5, NAXE, NDN, NIPSNAP1, NNMT, NOX4, NUCB2, NYNRIN, OLFML2A, OPTN, ORAI3,
P4HA2, P4HA3, PALD1, PBXIP1, PCDH12, PDE2A, PDGFB, PDGFD, PFKL, PGF, PGGHG, PGM1, PI16, PIGZ, PIK3IP1, PIM3, PKD1L1, PLA2G4C, PLAAT4, PLAT, PLCD1, PLTP, PLXDC2, PODXL2, PPIC,
PPM1M, PRCP, PRKAR1B, PROS1, PRR5, PSMB9, PTGIS, PTGS1, RAB13, RAMP2, RASGRP3, RASSF4, RBP1, RCAN1, RCAN2, RENBP, RFTN1, RGCC, RNASE1, RNASE4, RNF152, SAMD14, SCAMP5, SCARF2, SCHIP1,
SCPEP1, SDCBP2, SECTM1, SELENBP1, SELENOM, SEMA6A, SEPTIN5, SGIP1, SH3TC1, SHC2, SHFL, SHISA4, SIRPB2, SLC12A2, SLC22A17, SLC25A23, SMYD3, SPAG4, SPINT2, STARD10, STING1, SYNGR1, SYNGR2, TACSTD2, TCEAL3,
TCIM, TCN2, THBD, TIE1, TIMP2, TM4SF18, TMEM120A, TMEM140, TMEM273, TMEM44, TMEM86A, TNFSF10, TRAPPC6A, TRAPPC9, TSPAN15, UACA, UBA7, UBE2L6, UNC13B, UNC93B1, USP31, VASH1, VWA1, WFS1, ZFP36L2

Down-regulated or lower (250):
ADGRG1, AHRR, ANGPT2, ANLN, ANP32E, APOBEC3B, ARHGAP11A, ARHGAP11B, ARHGAP19, ARHGEF39, ARL6IP1, ASF1B, ASPM, AURKA, AURKB, BIRC5, BLM, BRCA1, BRCA2, BRIP1, BUB1, BUB1B, C12orf75, C18orf54, C21orf58,
CACNA2D1, CCDC150, CCDC18, CCDC77, CCNA1, CCNA2, CCNB1, CCNB2, CCNF, CCSAP, CDC20, CDC25C, CDC45, CDCA2, CDCA3, CDCA5, CDCA8, CDK1, CDK5RAP2, CDKN2C, CDKN3, CENPA, CENPE, CENPF, CENPI,
CENPN, CENPO, CENPU, CENPW, CEP55, CEP78, CHEK1, CHST3, CHTF18, CIP2A, CIT, CKAP2, CKAP2L, CKAP5, CKS1B, CKS2, CLDN11, CPAP, CSE1L, CTD-2116N17.1, DARS2, DBF4, DBF4B, DEPDC1, DEPDC1B,
DHFR, DIAPH3, DLGAP5, DSN1, ECT2, ELMOD1, EME1, ERCC6L, ESPL1, EVI2B, FANCA, FANCD2, FANCI, FEN1, FIRRM, FOXM1, FRMD5, GCLM, GEN1, GGH, GINS1, GINS4, GLA, GLE1, GPSM2,
GTSE1, H2AC6, H2AX, HAUS8, HJURP, HMGB1, HMGB2, HMGB3, HMGN2, HMMR, HMOX1, HROB, ID2, IL33R, IL6, INCENP, INPP5F, IQGAP3, KIF11, KIF14, KIF15, KIF18A, KIF18B, KIF20A, KIF20B,
KIF22, KIF23, KIF24, KIF2C, KIF4A, KIFC1, KNL1, KNSTRN, LAMA5, LIN9, LMNB1, LMNB2, LRRC4, MAD2L1, MAP3K5, MELK, MIS18A, MKI67, MTFR2, MXD3, MYBL2, MZT1, NCAPD2, NCAPD3, NCAPG,
NCAPG2, NCAPH, NDC1, NDC80, NEK2, NSD2, NUDT15, NUF2, NUP107, NUSAP1, ODC1, PARPBP, PBK, PCLAF, PDE3A, PHF19, PIF1, PIMREG, PITRM1, PLK1, PLK4, POC1A, POLE, PPP1R10, PPP3CA,
PRC1, PRIM2, PRR11, PSAT1, PSRC1, PTHLH, PTTG1, RACGAP1, RAD51AP1, RAD54L, RBL1, RCC1, RECQL4, RFC3, RP11-673C5.1, RRM1, RRM2, RTKN2, RUMY2, SACK1D, SAPCD2, SCLT1, SCN5A, SDC1, SERPINB2,
SERPIND1, SGO1, SGO2, SHCBP1, SKA1, SKA2, SKA3, SLC20A1, SLC7A11, SLIT2, SMAD6, SMC2, SMC4, SPAG5, SPC24, SPC25, SPDL1, STIL, STRIP2, SULT1B1, SUV39H1, SYNJ2, TACC3, TCF19, TICRR,
TIMELESS, TK1, TLL1, TMEM100, TMEM71, TMPO, TOP2A, TPX2, TRAIP, TRIM59, TRIP13, TROAP, TTF2, TTK, TUBA1C, TXNRD1, TYMS, UBE2C, UBE2T, USP13, WDHD1, WDR62, ZNF185, ZWILCH, ZWINT
